CPC014 A375 6H-v4877-10.0
Homo sapiens, Enrichr library LINCS L1000 Chem Pert

Set type: genes differentially expressed after treatment with a drug or compound
Resource: https://clue.io/

Up-regulated or higher (88):
ABHD2 ADAMTS7 ALG8 AMDHD2 APMAP AQP1 ARHGAP33 ARHGAP35 ARID5B ATP2B1 ATP2B3 ATP6V0E2 BAHCC1 BCLAF1 C11orf71 C1orf116 CACNG5 CALM1 CALU CARMIL1 CCDC59 CCND2 CCR9 CD44 CD6
CDC14B CDK10 CEACAM21 CEP104 CHD8 CIB2 CYP3A7 DGCR11 DIPK2B DR1 DRD1 DYRK1B DYRK2 DYSF ECEL1 ECH1 ELF5 EN1 EPHA3 FAM174C FBLN2 GARRE1 GGA2 GOLGA1 H2BC4
HOMER2 HTATSF1 IFNA2 INKA2 ITGB5 ITGB6 KLHDC8A KRT10 LAP3 LILRB3 MAP2K2 MEIS3P1 MSX1 MT1G MTMR7 NABP1 NBR1 NCR3 NFIB NOS3 NPM1 ODR4 PGM5 PMS2P3 PRCP
PRG4 PRKAR1B PSMA7 PTPRF RAD50 REG1CP RHOV SYK SZRD1 TAF1A TM4SF1 UTP14A XBP1

Down-regulated or lower (68):
- IGHM (immunoglobulin heavy constant mu)
- EYA2 (EYA transcriptional coactivator and phosphatase 2)
- SYNRG (synergin gamma)
- CALR (calreticulin)
- AAGAB (alpha and gamma adaptin binding protein)
- WASHC3 (WASH complex subunit 3)
- TIMM22 (translocase of inner mitochondrial membrane 22)
- CD320 (CD320 molecule)
- CRISP3 (cysteine rich secretory protein 3)
- BDH1 (3-hydroxybutyrate dehydrogenase 1)
- HLA-DRB6 (major histocompatibility complex, class II, DR beta 6 (pseudogene))
- PKLR (pyruvate kinase L/R)
- ADO (2-aminoethanethiol dioxygenase)
- ASRGL1 (asparaginase and isoaspartyl peptidase 1)
- PEBP1 (phosphatidylethanolamine binding protein 1)
- CUL3 (cullin 3)
- COPS8 (COP9 signalosome subunit 8)
- RNMT (RNA guanine-7 methyltransferase)
- DKC1 (dyskerin pseudouridine synthase 1)
- HLTF (helicase like transcription factor)
- LSR (lipolysis stimulated lipoprotein receptor)
- EGFR (epidermal growth factor receptor)
- ALDH9A1 (aldehyde dehydrogenase 9 family member A1)
- IL12A (interleukin 12A)
- NRXN2 (neurexin 2)
- GABRR2 (gamma-aminobutyric acid type A receptor subunit rho2)
- JUN (Jun proto-oncogene, AP-1 transcription factor subunit)
- STMN1 (stathmin 1)
- NTRK2 (neurotrophic receptor tyrosine kinase 2)
- ACTR5 (actin related protein 5)
- CLU (clusterin)
- ING1 (inhibitor of growth family member 1)
- IGF2R (insulin like growth factor 2 receptor)
- PTPRK (protein tyrosine phosphatase receptor type K)
- MIA2 (MIA SH3 domain ER export factor 2)
- VCAN (versican)
- RAB27A (RAB27A, member RAS oncogene family)
- INF2 (inverted formin 2)
- CTSD (cathepsin D)
- ANO10 (anoctamin 10)
- ANKRA2 (ankyrin repeat family A member 2)
- IFT122 (intraflagellar transport 122)
- COPS7B (COP9 signalosome subunit 7B)
- PUF60 (poly(U) binding splicing factor 60)
- GRID2 (glutamate ionotropic receptor delta type subunit 2)
- KRT5 (keratin 5)
- CROCC (ciliary rootlet coiled-coil, rootletin)
- CADM4 (cell adhesion molecule 4)
- LOX (lysyl oxidase)
- ERLIN1 (ER lipid raft associated 1)
- HSPH1 (heat shock protein family H (Hsp110) member 1)
- CDHR1 (cadherin related family member 1)
- ST8SIA2 (ST8 alpha-N-acetyl-neuraminide alpha-2,8-sialyltransferase 2)
- RECK (reversion inducing cysteine rich protein with kazal motifs)
- MAP4K5 (mitogen-activated protein kinase kinase kinase kinase 5)
- FRMPD4 (FERM and PDZ domain containing 4)
- COPB2 (coat protein complex I subunit beta 2)
- MELK (maternal embryonic leucine zipper kinase)
- CYP1A1 (cytochrome P450 family 1 subfamily A member 1)
- CEP68 (centrosomal protein 68)
- HNRNPDL (heterogeneous nuclear ribonucleoprotein D like)
- CASKIN2 (CASK interacting protein 2)
- OXCT1 (3-oxoacid CoA-transferase 1)
- SCP2 (sterol carrier protein 2)
- ALDOA (aldolase, fructose-bisphosphate A)
- CLEC1B (C-type lectin domain family 1 member B)
- IFNA14 (interferon alpha 14)
- IKBKB (inhibitor of nuclear factor kappa B kinase subunit beta)
